Gene set: Fluoxetine-52 mg/kg in CMC-Rat-Kidney-3d
Species: Rattus norvegicus
Database: Enrichr library DrugMatrix
Set type: genes differentially expressed in rat or human cells and tissues after a compound
Resource: https://ntp.niehs.nih.gov/drugmatrix/

Up-regulated or higher (263):
Abca2 Abcc4 Abhd14b Acaa1b Acaa2 Acox1 Acss2 Adh1c Adora3 Agpat1 Ak3 Akr1b1 Aldh3a2 Apoo Araf Arf5 Asic3 Asxl1 Atp1b1 Atp5f1d Atp6v1c2 B3gnt7 Baat Banf1 Bckdk
Bkgd Bpnt1 Brd2 Brox Bsg Calm3 Camk2n1 Capn15 Cbx6 Cd74 Cdc42bpb Cdh1 Cdhr5 Cela1 Celsr2 Chd4 Clcn1 Clcnka Cnga3 Cnot8 Coa5 Copa Cryab Ctdsp1 Cubn
Cxxc5 Cyb5a Cyp2e1 Dab2ip Dapk1 Decr1 Dhtkd1 Dmgdh Dock8 Dock9 Dpp4 Dpp7 Dsp Eef2 Egf Ehhadh Eif2s1 Espn Ethe1 Etnk1 Exosc5 Ezh1 Ezr Faap24 Fam91a1
Fat1 Fbxo9 Fmo1 Fth1 Furin Gabarap Gclc Gclm Gga3 Ghdc Glod5 Glul Glyatl2 Glyr1 Golga4 Gpx3 Grn Gstp1 Gtf2h5 Haao Hand1 Hcfc1r1 Hfe Hipk1 Hipk2
Hk1 Hmga2 Hnf1b Hnrnpk Hpn Hrg Hsd11b2 Ibsp Igfbp5 Inhbe Inmt Isyna1 Jup Katnbl1 Kcnt1 Kdelr1 Khk Kiaa1191 Kmo Kmt2b L1cam Lad1 Lage3 Larp4b LOC103690178
LOC682217 Lyplal1 Macrod1 Maf Maf1 Mag Mal2 Man2c1 Map3k12 Marchf6 Mbtps1 Mccc1 Mecom Med1 Mfn2 Mgat3 Mgll Minpp1 Mllt10 Mllt6 Mmp2 Mpc1 Mrps5 Mtarc2 Myh9
Myo9b Ncoa1 Nedd4 Nherf1 Nit2 Nlgn2 Nptxr Nr1d2 Nr2f2 Nrbp2 Odc1 Oplah Osgin1 P4hb Pabir1 Pah Pan3 Pbld1 Hnf1a Pck1 Pcmtd2 Pcsk6 Pdgfa Pdpk1 Pecr
Perp Pgap6 Pip5k1c Pklr Pkp4 Plcg1 Plec Pllp Plpp2 Popdc2 Ppfibp1 Ppp1r1b Ppp4r3a Prss8 Psmd2 Ptcd3 PTHR1 Pttg1ip Pxmp4 Rab29 Rap1gap Rbbp7 Rbis Rere Retsat
Rida Rpl10 Rpl23 Rpl32 Rps3a Rrp7a Rufy3 Sars1 Sat2 Scn4a Sec31a Secisbp2l Septin4 Serpini2 Sert1 Sf3b2 Sft2d2 Sgta Sh2b1 Shank3 Slc13a2 Slc17a5 Slc22a1 Slc22a12 Slc22a2
Slc27a2 Slc37a4 Slc3a1 Slc4a11 Slc6a18 Slc6a8 Slc7a12 Smad5 Snn Snw1 Son Spp1 Sptbn2 Src Srsf11 Srsf5 Stt3b Sypl1 Tacr1 Thnsl2 Tln1 Tmem14c Tmlhe Tmt1a Tnf
Tns1 Tpcn1 Tpp1 Tpt1 Tsc2 Tspan3 Ubl3 Ubr4 Vdr Vps51 Wbp2 Xylb Zc3h7b

Down-regulated or lower (337):
C1qc Ndufaf8 Etfb Ostf1 Pcolce Mcrip2 Stat3 Clta Hspa5 C1h11orf58 Atp5mc1 Acy1 Hnrnpm Ppa1 Atp5mc3 Plekhb2 Cotl1 Prdx1 Rnf10 Uap1l1 Cisd2 Ndufa5 Tceal9 Tcp1 Nedd8
Ncbp1 Psph Slc4a4 Hspe1 Wdfy1 Clpx Cdo1 Cx3cl1 Sdhb Eln Gal Epcam Selenop Cxcl12 Defb1 Vmp1 Vdac3 Snx6 Lypla1 Fhl1 Fads1 Degs1 Prelid1 Idh3g Gstm1 Gsta3
Clp1 Serf2 Tmed10 Fbln5 Slc40a1 Ren Rpl29 Bzw1 Pacsin2 Acadl Ufsp2 Sub1 Cdkn2c Palm2akap2 Emc10 Alas2 Pkig Ces1c Pmpca Atp5po Slc19a1 Micos10 Tuba1b Tpm4 Slc25a4
Nudt16l1 Rpsa G6pc1 Gadd45a Sumo3 Csad LOC100910973 Folr1 Adss2 Tagln Hmgn1 Cpq Ubqln1 Zeb1 Gdi2 Itm2c Acsm2 Cd48 Ppp1r1a Mesd Slc25a3 Calml4 Acta2 Ap2m1 RGD1565157
Lypla2 Mtch2 Calm2 Stard10 Ctsh Slc16a1 Tubb5 Tmem256 Hbs1l Klk1b3 Rarres2 Lyz2 Trappc1 Ndufb11 Adsl Uqcrc2 Timm8a1 Atp5f1a Stmn1 Mrpl28 Lamp1 Stmp1 Rps8 Tubb4b Kifc1
Echdc1 Echdc2 Btg2 Selenbp1 Pgk1 LOC302085 Kmt5a Cyp4a8 Polr2f Eif5 Tyrobp Bmal1 Rab17 Atp6v1c1 Lactb2 Atp5pb Anpep H1f0 Prdx2 Ephx2 Tff3 Tfrc Prph Ugdh Sod1
Cd63 Cdc50a Gbe1 Cox19 Rpl12 Pgam1 Fbp1 Rexo2 Grhpr Cycs Raly Psmd4 Rps20 Apcs Ciapin1 Dlat Akr1a1 Ccnt2 Sephs2 Atp6v0e2 RGD1564906 Gsta2 Flna Dcn Txn1
Slco1a1 Fos Tmed9 Ddx6 Iah1 Hspa8 Crtap Id2 Gatm Rpl6 Timm13 Pnp Calb1 Hao2 Pnpla2 Ndufs7 Serp1 Prc1 Etf1 Ltn1 Mrpl27 Rheb Fxyd2 Eif4g2 Babam1
Nap1l4 Rpl39 Immt Zfp638 Bri3 Cdc42 Rps15 Fmo3 Sult1c2a Npc2 Samm50 Ppp1cc Echs1 Prodh2 Derl1 Mdh2 Agxt2 Umod Lrp2 Dstn Tsc22d3 Ptprj Cisd3 Pitpnb Ywhah
Cisd1 Ndufa10l1 Col6a3 Mrpl18 Rin2 Sparc Pacc1 Cnn3 Tagln2 Tmem252 Ehd1 Ndufv2 Psat1 Abhd17c Canx Anapc5 Tgm2 Top1 Dars1 Tnc Cmpk1 Mrpl42 Chpt1 Enpep Anxa1
Auh Nit1 Tmbim6 Aadat Smagp Aldh6a1 Me1 Rbm8a Lrpap1 Comt Ndufb8 Msmo1 Mgp Rnls Coprs Tmem205 Cyp51 Ndufs2 Ugp2 Ddit4l Anp32e Fh Nrep Ca2 Ndufa3
Psmc1 Galnt11 Cfl1 Sod2 Nme2 Hoga1 Pole4 Hsbp1 Msrb1 Ran Akr7a3 Tmem134 Pnrc1 Pgrmc1 Jun Ndufb7 Tsc22d1 Aspa Swi5 Lman1 Dusp7 Slco1a8 Cox7b Uqcrh RGD1561181
Ppp1ca LOC685548 Zfp36l1 Cops9 Cltrn Tpm2 Anapc11 Gspt1 Cib1 Ybx3 Ggh Hnmt Hadh Ccn2 Dst Galnt2 Cox5a Dao Ndrg1 Atp5mf Yipf5 Cavin3 Mrpl17 Copz1 Ybx1
Phb2 Cxcl16 Eif2s2 Idi1 Psmb7 Cyb5b Adipor2 Mrfap1 Taldo1 Park7 Tmed7
